# BRD-K88573743_A443654_BT20_3_h_0.04_um

Organism: Homo sapiens
Source: Harmonizome dataset LINCS L1000 CMAP Signatures of Differentially Expressed Genes for Small Molecules
Set type: small molecule perturbation
Association: gene-small molecule associations by differential expression of gene following small molecule perturbation
Measurement: gene expression by L1000 assay

Increased expression (30):
MFAP5, TWIST1, IGFBP2, GSN, GLUD2, ROBO1, ADIRF, SLC27A3, SLC38A1, TES, THBS2, ALB, LOX, TKTL1, GATA3, SERPING1, CD9, FGFR2, ARID5B, TIMP3, GREM1, 1060P11.3, ZEB1, ABHD4, ASPN,
CHIC2, VEGFA, PCK1, SLC6A8, LAMP1

Decreased expression (26):
HS3ST1, NCK1, TBP, CX3CR1, HMGN3, MET, TFPI, NEFL, ANP32E, DDIT4, AMD1, KPNB1, CRYAB, CXCL5, CXCL8, CD24, SERPINB1, SFN, EGR1, SEL1L3, EGFR, NRN1, SSBP1, PLAAT3, TSPAN8,
TUBA4A
